# interleukin-2_mouse_Cytotoxic T cell line_GDS3222_ligand:211

Organism: Mus musculus
Source: Enrichr library Ligand Perturbations from GEO
Set type: genes differentially expressed after treatment with a ligand
Resource: http://www.ncbi.nlm.nih.gov/geo/

Up-regulated or higher (355):
1200015M12Rik, Rbis, Arln, Smim30, 2700079J08Rik, Bmerb1, 3930401B19Rik, A130040M12Rik, Acp3, Actr3b, Adam19, Afp, Slfnlnc, Aimp2, Akr1c12, Ankrd37, Anp32b, Anxa8, Ap3s1, Arf4, Arf6, Arl1, Arpc3, Atp5f1b, Atp5mc3,
Atp5mf, Atp5mk, Atp6ap2, Atp8b4, Azin1, Basp1, Batf3, Bcap29, Bnip3, Brinp3, Bsg, Bud31, Bzw1, Cacybp, Calm1, Calm2, Capn2, Capza1, Casp8, Ccnd2, Ccng1, Cct2, Cct3, Cct6a, Cct7,
Cct8, Cd3g, Cd48, Cd55, Cd69, Cdk2ap1, Cdk6, Chchd2, Chsy1, Cisd3, Cish, Cited2, Clnk, Clptm1l, Cltc, Cmas, Cnbp, Cndp2, Cops6, Cox17, Cox5a, Creld2, Crisp1, Csde1, Csgalnact1,
Csn1s1, Csn2, Csn3, Ctla2a, Ctsg, Cyb5a, Cycs, Cysltr1, Ddx39a, Ddx3x, Ddx5, Degs1, Dhx15, Dnajb9, Dock10, Dynlrb1, Dennd11, E430024C06RIK, Eaf1, Eef1b2, Eef1e1, Eif1a, Eif2s2, Eif3a, Eif4a1,
Eif4a2, Eif4h, Eif5, Elovl4, Emg1, Emilin2, Erh, Erp29, Errfi1, Fam20a, Fasn, Fbxo28, Fkbp1a, Fli1, Fndc3a, Ftsj3, G3bp2, Gapdh, Gcsh, Gm10269, Gm11847, Taf9-ps, Gm13363, Gm14419, GM19420,
GM19558, Gm19579, Gm2710, Gm3150, Gm4076, Speer1h, Gm6788, Gm7334, Gm8267, Gnl3, Golga7, Gorasp2, Gpd2, Gpx1, Gpx8, Grpel1, Gvin1, Gzmc, H2bc13, H2bc4, Havcr2, Hbegf, Hipk3, Hk2, Hmgb1,
Hmgb1l, Hnrnpab, Hnrnpf, Hnrnpk, Hnrnpu, Hopx, Hsd17b12, Hsp90aa1, Hsp90b1, Hspa5, Hspa8, Hspd1, Hsph1, Id2, Ier3, Il23a, Il24, Il2ra, Il2rb, Itga6, Itgav, Itk, Kcnmb2, Kif5b, Larp4,
Lasp1, Lcp1, Ldha, Leprot, Lgals3, Lilrb4a, Llph, Lman1, LOC100044627, LOC100503721, Lrp12, Lrrc8c, Lsm4, Lta, Lyar, Manf, Mat2a, Mcm2, Mdfic, Mdh1, Mdh2, Med28, Mgat2, Mmadhc, Mob1a,
Mogs, Morf4l2, Mrfap1, Mrps17, Mtap, Mxi1, Mybbp1a, Myl12a, Myo10, Nabp1, Naca, Naf1, Ndfip1, Ndufb6, Nedd9, Nfil3, Nfkb1, Nme2, Nop56, Nts, Nucleolin, Nudcd2, Nup160, Ociad1, Odc1,
Padi2, Paics, Pcna, Pdap1, Pdcd5, Pdia3, Pecam1, Pfdn4, Pgam1, Pgk1, Phb1, Pilrb1, Pim3, Pno1, Polr2k, Polr2l, Ppa1, Ppp1cb, Ppp1cc, Ppp1r3b, Prmt1, Prmt5, Procr, Psma2, Psma3,
Psma7, Psmb7, Psmd12, Psmd14, Psmd6, RAB1, Ran, Ranbp1, Rap1b, Rars1, Rbbp7, Rbms1, Rbmxl1, Rgs18, Rheb, Rhoq, Romo1, Rpia, Rpl14-ps1, Rpl17-ps9, Rpl21, Rpl32, Rpl35, Rpl9, Rpn1,
Rps20, Rps24, Rps27l, Rps6-ps2, Rps7, Rras2, Rsl1d1, S100a4, Sar1b, Sec11c, Sec23b, Sec61a1, Selenos, Septin7, Serbp1, Serinc1, Serp1, Set, Slamf7, Slc2a1, Slc33a1, Slc39a6, Snrpd2, Socs3, Spcs2,
Spp1, Sppl2a, Srp14, Srp19, Srp54a, Srp72, Srsf3, Srsf7, Srsf9, Ssr3, Ssrp1, Stk39, Stt3a, Sub1, Syngr2, Tcl1b3, Tent5a, Timm17a, Timm23, Tipin, Tma7, Tmed10, Tmed2, Tmed5, Tmed9,
Tmem119, Tmem165, Tmem176b, Tmem230, Tmx1, Tnfrsf11b, Tnfrsf13b, Tnfrsf18, Tnfrsf9, Tomm20, Tra2b, Tspan13, Tuba1a, Tuba1c, Tubb6, Uba2, Ube2e1, Ubl3, Uso1, Usp39, Utp3, Vim, Vps29, Wdr1, Wipf1,
Wnk1, Ybx3, Ywhah, Zbtb32, Znrf2

Down-regulated or lower (245):
Zfas1 2410006H16Rik Selenoh 9630010G10Rik Coxfa4l3 Abracl Actg1 Adcy7 Akr1a1 Anxa1 Apobec3 Arf5 Arhgdia Arhgdib Arsb Asns Atp6v0d1 Avil AW112010 Capns1 Cd3d Cd3e Cd52 Cdc42ep3 Cfl1
Cmtm7 Cnn2 Cnppd1 Coro1a Coro1b Cox4i1 Cox6c Cox7a2l Ctla2b Ctsd Ctsw Cyba Dap Dazap2 Dbi Dctn2 Dennd4c Dnajc15 Eef1a1 Eef2 Eif1 Eif4b Eno1b Epsti1 Ero1a
Esyt1 Fau Fcer1g Fkbp8 Gars1 Glrx Gltp Rps18-ps6 Gm10709 Gm16374 Supt4b Gm5526 Gm8225 Gnai2 Gnb2 Gpr160 Gpsm3 Gpx4 Grina Grk2 Grn Gstm1 Gyg1 Gzma Gzmb
Gzmd Gzme Gzmf Gzmk H2-D1 H2-K1 H2-L H2-Q6 H2-Q7 H2-T23 H4c3 Haus8 Hcst H2ac23 Hmga1b Hmgcs1 Hmgn2-ps1 Hp1bp3 Ifi47 Ifitm1 Ifitm3 Itgax Itm2b Jdp2 Junb
Kars1 Krtcap2 Lag3 Lamp1 Lax1 Lgals1 Limd2 LOC100503055 LOC100504949 LOC665506 Lrp10 Ly6c1 Ly6e Ly6a Macroh2a1 Man2b1 Mcrip1 Mknk2 Mt1 Mt2 Myl6 Myo1g Ncf4 Ndufa1 Ndufb7
Ndufs2 Nherf1 Npc2 Nucb1 Nup210 Oaz1 Oaz1-ps Os9 Paip2 Pde3b Pgls Pglyrp1 Gpi1 Pkm Plac8 Plcg2 Pld3 Ppia Ppib Ppm1j Ppp1r18 Prr13 Psmb10 Psmb9 Ptpn22
Ptprc Rabac1 Rac2 Rbl2 Reep5 Rgs1 Rhob Rilpl2 Rp9 Rpl10 Rpl13 Rpl13a Rpl18a Rpl23 Rpl26 Rpl27a Rpl28 Rpl3 Rpl31-ps12 Rpl34 Rpl36 Rpl36al Rpl38 Rpl39-ps1 Rpl8
Rplp2 Rps11 Rps12 Rps15 Rps16-ps2 Rps17 Rps19 Rps2 Rps21 Rps23 Rps25 Rps27rt Rps28 Rps29 Rps3a1 Rps6-ps4 Rps6ka1 Rpsa S100a10 S100a11 S100a6 S1pr4 Saraf Sash3 Selenow
Selplg Sema4a Sema4d Septin9 Serpine2 Sh3bgrl3 Shisa5 Shkbp1 Sirt7 Slc25a3 Smap2 Smarcd2 Snhg8 Snrpe Sod1 Sqstm1 Srsf5 Stk17b Sytl2 Tagln2 Tbc1d10c Trgv1 Trgv3 Tecr Thy1
Tle5 Tmbim6 Tmem160 Tmem254 Tmem50a Tmsb15a Tmsb4x Tomm6 Tprg1l Traf3ip3 Trp53i11 Trp53inp1 Uba52 Ubald2 Ube2c Ufc1 Uqcrc1 Vasp Ypel3 Zyx

Study: GDS3222
